Organism: Homo sapiens
Source: Enrichr library Proteomics Drug Atlas 2023
Set type: proteins whose abundance changes after treatment with a compound
Resource: https://www.nature.com/articles/s41587-022-01539-0

Up-regulated or higher (147):
- ATP9A (ATPase phospholipid transporting 9A)
- RFX3 (regulatory factor X3)
- PCDH1 (protocadherin 1)
- VSIR (V-set immunoregulatory receptor)
- PRELID1 (PRELI domain containing 1)
- PARPBP (PARP1 binding protein)
- KIAA0513 (KIAA0513)
- PLEKHA6 (pleckstrin homology domain containing A6)
- UNC13C (unc-13 homolog C)
- SERPINE1 (serpin family E member 1)
- ABHD15 (abhydrolase domain containing 15)
- DPH7 (diphthamide biosynthesis 7)
- FURIN (furin, paired basic amino acid cleaving enzyme)
- NAB2 (NGFI-A binding protein 2)
- SFXN2 (sideroflexin 2)
- TMEM135 (transmembrane protein 135)
- PIEZO1 (piezo type mechanosensitive ion channel component 1 (Er blood group))
- PNKD (PNKD metallo-beta-lactamase domain containing)
- DHRS3 (dehydrogenase/reductase 3)
- NQO1 (NAD(P)H quinone dehydrogenase 1)
- MPDU1 (mannose-P-dolichol utilization defect 1)
- PUS10 (pseudouridine synthase 10)
- YPEL5 (yippee like 5)
- SP140L (SP140 like nuclear body protein)
- UGCG (UDP-glucose ceramide glucosyltransferase)
- VCAN (versican)
- CNOT6L (CCR4-NOT transcription complex subunit 6 like)
- PRPF38A (pre-mRNA processing factor 38A)
- ANK2 (ankyrin 2)
- PSMB10 (proteasome 20S subunit beta 10)
- SREBF1 (sterol regulatory element binding transcription factor 1)
- PSPH (phosphoserine phosphatase)
- ATE1 (arginyltransferase 1)
- COMMD9 (COMM domain containing 9)
- COX16 (cytochrome c oxidase assembly factor COX16)
- PCNX1 (pecanex 1)
- IQGAP2 (IQ motif containing GTPase activating protein 2)
- TNFRSF12A (TNF receptor superfamily member 12A)
- TUSC2 (tumor suppressor 2, mitochondrial calcium regulator)
- MT2A (metallothionein 2A)
- AURKAIP1 (aurora kinase A interacting protein 1)
- FAM120C (family with sequence similarity 120 member C)
- TBC1D17 (TBC1 domain family member 17)
- RNF223 (ring finger protein 223)
- MT1X (metallothionein 1X)
- FDFT1 (farnesyl-diphosphate farnesyltransferase 1)
- TEN1 (TEN1 subunit of CST complex)
- PHGDH (phosphoglycerate dehydrogenase)
- EFNB1 (ephrin B1)
- CYP51A1 (cytochrome P450 family 51 subfamily A member 1)
- SMAD3 (SMAD family member 3)
- PCK2 (phosphoenolpyruvate carboxykinase 2, mitochondrial)
- TMEM179B (transmembrane protein 179B)
- TRIM2 (tripartite motif containing 2)
- TICRR (TOPBP1 interacting checkpoint and replication regulator)
- TMUB2 (transmembrane and ubiquitin like domain containing 2)
- MT1E (metallothionein 1E)
- RNF170 (ring finger protein 170)
- IL10RB (interleukin 10 receptor subunit beta)
- SEPTIN7 (septin 7)
- TMEM222 (transmembrane protein 222)
- INO80E (INO80 complex subunit E)
- VAMP2 (vesicle associated membrane protein 2)
- PIP4P2 (phosphatidylinositol-4,5-bisphosphate 4-phosphatase 2)
- MBLAC2 (metallo-beta-lactamase domain containing 2)
- FAM8A1 (family with sequence similarity 8 member A1)
- SESN2 (sestrin 2)
- ZNF646 (zinc finger protein 646)
- FLNB (filamin B)
- PAFAH2 (platelet activating factor acetylhydrolase 2)
- TAOK2 (TAO kinase 2)
- TINF2 (TERF1 interacting nuclear factor 2)
- ATP9B (ATPase phospholipid transporting 9B)
- CEP128 (centrosomal protein 128)
- PLEKHB1 (pleckstrin homology domain containing B1)
- MED22 (mediator complex subunit 22)
- RTN4R (reticulon 4 receptor)
- MDM2 (MDM2 proto-oncogene)
- AZGP1 (alpha-2-glycoprotein 1, zinc-binding)
- PIP (prolactin induced protein)
- PHLDB3 (pleckstrin homology like domain family B member 3)
- ORMDL1 (ORMDL sphingolipid biosynthesis regulator 1)
- CYP24A1 (cytochrome P450 family 24 subfamily A member 1)
- GRB10 (growth factor receptor bound protein 10)
- ABTB1 (ankyrin repeat and BTB domain containing 1)
- SYTL1 (synaptotagmin like 1)
- SLC7A11 (solute carrier family 7 member 11)
- TMEM242 (transmembrane protein 242)
- DNAJC25 (DnaJ heat shock protein family (Hsp40) member C25)
- LIPA (lipase A, lysosomal acid type)
- CLCN3 (Cl-/H+ antiporter 3)
- ETV6 (ETS variant transcription factor 6)
- ZC3HAV1 (zinc finger CCCH-type containing, antiviral 1)
- PA2G4 (proliferation-associated 2G4)
- ZBTB45 (zinc finger and BTB domain containing 45)
- ARL6 (ARF like GTPase 6)
- CCDC9B (coiled-coil domain containing 9B)
- NIT1 (nitrilase 1)
- TNFAIP1 (TNF alpha induced protein 1)
- RAPGEF2 (Rap guanine nucleotide exchange factor 2)
- ZNF12 (zinc finger protein 12)
- RAB5B (RAB5B, member RAS oncogene family)
- HOXB9 (homeobox B9)
- COL7A1 (collagen type VII alpha 1 chain)
- PLCL2 (phospholipase C like 2)
- CNNM1 (cyclin and CBS domain divalent metal cation transport mediator 1)
- SLFN5 (schlafen family member 5)
- FAM110C (family with sequence similarity 110 member C)
- BCO2 (beta-carotene oxygenase 2)
- MICU2 (mitochondrial calcium uptake 2)
- GPRC5C (G protein-coupled receptor class C group 5 member C)
- TTC3 (tetratricopeptide repeat domain 3)
- ELFN1 (extracellular leucine rich repeat and fibronectin type III domain containing 1)
- DHDDS (dehydrodolichyl diphosphate synthase subunit)
- COQ5 (coenzyme Q5, methyltransferase)
- PNPLA2 (patatin like domain 2, triacylglycerol lipase)
- ONECUT3 (one cut homeobox 3)
- ADCY10 (adenylate cyclase 10)
- MFAP3 (microfibril associated protein 3)
- ARSB (arylsulfatase B)
- ZC4H2 (zinc finger C4H2-type containing)
- ADCK1 (aarF domain containing kinase 1)
- MIIP (migration and invasion inhibitory protein)
- PGPEP1 (pyroglutamyl-peptidase I)
- KMT5A (lysine methyltransferase 5A)
- LAMA5 (laminin subunit alpha 5)
- MLXIPL (MLX interacting protein like)
- PRKRIP1 (PRKR interacting protein 1)
- CYBA (cytochrome b-245 alpha chain)
- SPHK2 (sphingosine kinase 2)
- ALG2 (ALG2 alpha-1,3/1,6-mannosyltransferase)
- JAK3 (Janus kinase 3)
- MITD1 (microtubule interacting and trafficking domain containing 1)
- CHTF8 (chromosome transmission fidelity factor 8)
- PRELID3B (PRELI domain containing 3B)
- LSM11 (LSM11, U7 small nuclear RNA associated)
- PSAT1 (phosphoserine aminotransferase 1)
- SLC67A1 (solute carrier family 67 member 1)
- ANTXR1 (ANTXR cell adhesion molecule 1)
- SIGIRR (single Ig and TIR domain containing)
- MYRF (myelin regulatory factor)
- KMT2B (lysine methyltransferase 2B)
- METTL22 (methyltransferase 22, Kin17 lysine)
- USP48 (ubiquitin specific peptidase 48)
- SLC30A9 (solute carrier family 30 member 9)
- ASNS (asparagine synthetase (glutamine-hydrolyzing))
- SLC1A4 (solute carrier family 1 member 4)

Down-regulated or lower (143):
TMEM63A, ZFP36L2, USP27X, SLC6A8, RBX1, AFAP1L1, METTL26, ZSCAN25, KAT7, PPTC7, CABLES2, ADAM19, TMEM200A, WLS, UBE2E2, GALNT11, MACC1, KIAA1958, SLC43A3, GPN3, BAG3, SPOPL, CCNA2, SGTA, PIGQ,
TECPR1, RNF166, PET117, GINS4, ZDHHC3, TSPAN31, MTG2, ISCA2, TTK, COQ10B, RCE1, ZRANB1, EME1, HMGCR, POP5, MAP3K21, MRPL33, FADS1, MSANTD4, TPT1, POLR1D, GMNN, TPM3, ABCF2, PEA15,
AEN, DUSP4, CELF1, HLA-E, TOB1, TRIB1, CACNA2D2, FCHO1, CCNB1, NARF, DUSP5, SEC14L1, AMDHD1, HAUS7, SACK1D, PARP8, JPT1, SNAPC3, GINS3, PIGO, ZWINT, PPP1R15B, POLR2K, TPM2, TSPAN5,
ALDOC, TMEM248, TPM4, UBQLN2, BLZF1, RAD51, S100A10, NDUFA6, UBE2C, LYSMD2, PDZD11, TINAGL1, GALNT13, NAP1L1, MTRR, CHSY1, KTI12, MYNN, VMP1, SDC1, ALMS1, MRFAP1, MAZ, PBK, MGAT5,
XTBD1, KCTD5, KITLG, ADSS1, SAYSD1, TP73, TNNC2, FUNDC1, CLK4, TMX2, BMPR1A, RAET1G, ANGPTL4, RASGRP2, CCNDBP1, DNAAF2, FAR1, ZDHHC2, CIC, FBXO31, CUEDC2, MAST1, PFDN4, HSF2, TMEM259,
TLR9, MOCS1, SHQ1, AURKB, CDC123, SCD, TOP2A, RRM2, GLUL, TARDBP, ANKRD10, NUCB1, NBR1, GCH1, ZBTB6, CD55, CALU, CRCP

Gene list: A-317491
